MCF7 RUCAPARIB 10NM 24H
Homo sapiens, Enrichr library Sciplex Drug Perturbation Signatures 2025

Set type: genes differentially expressed after treatment with a drug or compound
Resource: https://jaspar.elixir.no/

Up-regulated or higher (499):
AAK1, ABI1, ABL1, ACOT7, ACTN1, ACTR2, ADAMTS19, ADCY9, ADGRV1, ADNP, AEBP2, AFDN, AGR2, AHCYL1, AK1, AKAP13, ALDH18A1, ANK3, ANKIB1, ANKMY1, ANKS1A, ANLN, AP1M2, APBB2, APP,
APPBP2, ARB2A, ARFGEF2, ARHGAP18, ARID1B, ARID4B, ARIH1, ARMC9, ARPC2, ARPC3, ARPC4-TTLL3, ASH1L, ATG4B, ATG7, ATIC, ATP1B1, ATXN1, AUTS2, AXIN1, B4GALT1, BARD1, BASP1, BAZ1A, BCAP31, BMP7,
BMPR2, BPTF, BTBD1, BTF3L4, BUB3, BZW2, C1QBP, CALCR, CAMK2G, CAMTA1, CANX, CAP1, CAPZB, CCNI, CCNY, CD63, CDC42BPB, CDC73, CDK19, CDK4, CDKAL1, CELSR2, CEMIP2, CEP120, CHD9,
CHLSN, CKAP4, CKAP5, CLDN4, CLU, CMTM8, CNNM2, COG4, COG5, COG7, COX6C, CPSF7, CSDE1, CSNK1A1, CSPP1, CTBP2, CTNNA1, CTSD, CUX1, CYB5B, CYB5D2, CYP20A1, DCAF4, DDAH1, DDX27,
DDX46, DENND4C, DERL1, DGKD, DHDDS, DHX57, DIP2B, DMWD, DNAJB6, DNMBP, DSCAM, DSPP, DTD1, EARS2, ECE1, EEF1A2, EEF1D, EEFSEC, EEIG1, EFCAB14, EGR3, EIF3E, EIF3K, EIF4G1, EIF4G2,
EIF4G3, ELAPOR1, ELOVL2, EMP2, ENO1, ENTREP1, EP300, EP400, EPB41L1, ESR1, ESRP1, ETFA, EVL, EXOC6, FAM13B, FAM168B, FAM91A1, FANCA, FANCC, FANCD2, FAXDC2, FBXO11, FBXO42, FBXW11, FCHSD2,
FDPS, FERMT2, FN1, FOXO3, FUBP3, FZR1, G6PC3, GABPB2, GAPDH, GIPC1, GLG1, GNB1, GOLGA3, GOLPH3, GPATCH2, GPC6, GPHN, GPHRA, GPRC5A, GRAMD1A, GREB1, GREB1L, GSE1, GSN, GTF2H3,
GULP1, H1-10, H3-3B, HACD3, HERC4, HIBADH, HIF1A, HIGD2A, HIVEP3, HM13, HMMR, HNRNPL, HOOK2, HSP90B1, HSPA4, IFT43, IFT52, IGF1R, IGFBP5, IPMK, IREB2, ITPR2, ITPR3, ITPRID2, JAK1,
JARID2, JUP, KARS1, KATNIP, KAZN, KIAA1549, KIF22, KIF2A, KLF6, KNL1, KRT10, LAMA5, LAMC1, LAMTOR1, LANCL2, LARGE1, LDAH, LITAF, LMAN2, LMBR1, LMNA, LONRF2, LPCAT1, LRCH1, LRP1B,
MAGI3, MAML3, MAN1B1, MAP2K5, MAP3K1, MAP3K9, MAP4K3, MAPK6, MARCHF7, MCFD2, MGA, MGAT5, MIGA1, MKI67, MLXIP, MORF4L2, MORN1, MPP2, MPZL3, MRPS18B, MSI2, MT2A, MTCL2, MTHFD1, MTMR4,
MTREX, MUC5AC, MUC5B, MYH9, MYL6, MYO5A, NALF1, NAT8, NBEA, NBEAL1, NBPF11, NCAM2, NCOA3, NCOR2, NECTIN2, NEK7, NOC2L, NOL8, NOS1AP, NPAS3, NR1D2, NR4A1, NRAS, NRF1, NSMCE1,
NUDC, NUP54, NUSAP1, OCLN, ODF2, OGA, ORC3, OS9, OSBPL8, OSTC, P4HB, PA2G4, PAFAH1B1, PARD6B, PATJ, PCBD2, PCDH9, PDE8A, PDSS2, PFKFB3, PHACTR2, PHB1, PHC3, PHPT1, PIGM,
PIGU, PIK3R1, PIP5K1A, PLCB1, PLCG1, PLEKHA6, PMEPA1, PODXL, POLA1, POLK, POLR2A, POTEF, PPFIA1, PPP2R5E, PPP6R3, PRDX2, PREX1, PRKCE, PRKCSH, PRKD2, PRKDC, PRPF38B, PRPF40A, PRR11, PSD3,
PSMD4, PSMD5, PTGES3, PTMA, PTPN11, PTPN18, PUM2, PUM3, QPCTL, QSOX1, R3HDM2, RAB10, RAB21, RABEPK, RACK1, RAD23B, RAD51C, RAD9A, RALGAPA1, RALY, RASA2, RBM47, RBMX, RDX, RERE,
RET, REV3L, RGS3, RHPN2, RIC1, RNF111, RNF115, RNF38, RNFT1, ROCK2, RPL12, RPL13A, RPL18, RPL18A, RPL19, RPL30, RPL32, RPL34, RPL35A, RPL37A, RPL39, RPL5, RPS11, RPS12, RPS15,
RPS16, RPS27, RPS29, RPS5, RPS9, RPSA, RRAS2, RTF2, RUNX1, S100A13, SACK1B, SARS2, SASH1, SBF2, SDK1, SEC23IP, SEM1, SEMA3D, SEMA4B, SEPTIN9, SERBP1, SERPINA3, SETD2, SETD5, SGMS1,
SGPP1, SH3D19, SH3GL1, SIDT1, SLC1A5, SLC24A3, SLC25A17, SLC25A29, SLC35F5, SLC7A6, SMAD2, SMAD3, SMARCC1, SMIM14, SORT1, SP3, SPG7, SPRED2, SQLE, SREBF2, ST8SIA6, STAU1, STIM2, STIP1, STK24,
STK40, STRN3, SUCLA2, SUCO, SUPT6H, SYNE2, SYNPO2, TAF15, TANC2, TAX1BP1, TBC1D8, TEAD1, THADA, THBS1, THRB, THSD4, TIAM1, TMCC1, TMED10, TMEM120B, TMEM65, TMPO, TNPO1, TOP2A, TPM1,
TPM3, TPM4, TPT1, TPX2, TRAF3, TRAPPC12, TRIM37, TRIQK, TSLIG1, TTC23, TTC27, TTC3, TXNRD1, U2SURP, UBE2D2, UBL3, UFL1, UGDH, UGGT2, UHRF2, UNK, UQCRQ, USP48, UST, VAV2,
VDAC3, VKORC1L1, VMP1, VPS13B, VPS53, VPS72, WDHD1, WWC2, XKR6, XPO5, XRCC5, XRN2, YPEL2, YWHAZ, ZC3H14, ZCCHC14, ZCCHC7, ZDHHC5, ZFR, ZFYVE9, ZMYND8, ZNF430, ZNF500, ZNF609

Down-regulated or lower (497):
PPP1R12B, PTEN, LOC112694756, RPL15, PSMC6, AHNAK, TET2, TUBB, SQSTM1, RPS24, USP32, CDH15, MED13L, RNASE1, UBR1, CBL, AP1G1, MAP3K20, FAM241A, ALCAM, PPP1R15B, RCOR1, SMYD3, GDE1, ATMIN,
MAP4K5, CLTC, PIEZO1, ACACA, DDX17, TSC22D1, COA7, HNRNPA2B1, TTC19, LUC7L2, CBX3, FAF2, SRPK2, TNPO2, NUDCD3, GTF3C4, MIA3, NFAT5, AREG, UPF2, ARHGAP26, COPE, KANSL1, CUL3, SMC4,
HMCES, PRKCA, KRT18, AMFR, ARID5B, SAMD12, SEMA3C, TIAM2, TMTC3, ZNRF3, LNPEP, ADAR, SELENOS, PARD3, CLIC3, CEBPZ, DTNA, NAP1L1, RGS6, CBFA2T2, PPP2R2A, DCAF10, EPHB4, THOC7, EIF3B,
DENND1A, INSR, HELZ2, EPCAM, TTL, HLCS, NUCKS1, BAZ1B, GATA3, CLDN7, NHSL1, MLLT3, BAZ2B, BCL2, TMEM135, RPS6, KDM5B, LAMP2, CELF1, ABHD12, CA12, ABCA5, PSMC5, HRNR, NFATC3,
ZNF407, HMOX2, ZNF236, SERPINH1, BICDL1, BBS9, HSPB1, RAP1GDS1, MALRD1, HDAC1, EZH2, YY1AP1, RPRD2, DDX6, BCAS3, UBQLN1, ANKRD11, SRGAP2, NCOA7, OSBPL10, BRD3, CALCOCO2, JMJD1C, ZNF217, ZNF425,
LYPD6B, DYRK1A, FMN1, MPHOSPH9, HMGN1, FAM120A, S100A11, CLIC4, ADIPOR2, BTBD7, ANAPC5, POLR1A, WIPF1, PACS1, GPX4, SLC25A30, ZNF638, CHD1L, PLXNA4, RHEB, GOLGB1, CDC42SE1, EPN2, SLC7A2, RAB14,
TMEM164, EMCN, H2AC6, HELZ, MBD5, NPDC1, ATAD2, ARF3, FBXL18, LARP7, NR6A1, RPL7A, DIP2C, TMEM64, DDX42, PDE7A, NDUFV3, KIF21A, ERC2, SND1, SPTBN1, TPD52, FUT8, PRRC2C, LATS2,
NPEPPS, VPS13A, ZNF292, CNKSR3, AGO3, STAG2, PEX14, LRIF1, HNRNPLL, CD151, INPP5F, TBC1D30, CDC42BPA, SUMF2, STC2, USP25, HIP1, CPT1A, SLTM, ATXN7, PTK2, PGP, SENP6, TK1, ZFHX3,
ASAP2, SERPINA2, HSP90AA1, RPS2, TIMM9, PDXK, LGALS3BP, EHMT1, RTN3, TBC1D9, DCDC2, UGGT1, PCBP3, KIF5B, BTBD9, RNF130, RPL23A, STAT1, SYTL2, ESYT2, DNAJC1, TOMM20, ACTG1, RPLP0, NPAT,
NPTN, RPL10A, TRAPPC9, AHI1, UTRN, SPIRE1, PARP14, TRIM56, CHCHD3, SPTSSB, DCAF7, ERBB4, NPM1, HELLS, RPS10, DLGAP4, TUBD1, FBXL17, PPM1H, IFI6, SMC6, HNRNPH1, NF1, ALG8, CBX5,
SCUBE2, ATAD2B, WWOX, SPECC1, BCAS1, AOPEP, AFAP1, IPO7, TENM3, NELFCD, LRP10, UBAP2, HLA-E, TBX2, CHD4, ZNF518A, SLC38A1, MCM6, PLEKHA7, SPICE1, PPM1G, USP11, MYO5B, ATF7IP, ARHGAP32,
MBD4, DSN1, UBR5, ALG13, DST, ASCC3, FOXA1, WASF2, IRF2BPL, MAP3K3, PPFIBP1, SLC38A2, ATOSA, SKIL, PRRC2B, SIPA1L1, UBC, SRGAP1, SHTN1, FAU, UBE2B, MED13, CYB561, NAALADL2, BRIP1,
FUBP1, GRINA, LRIG1, SOCS4, EIF2AK2, SET, ICA1, GLI3, TUG1, ATXN2, MAST4, ACLY, KRT8, ATP6V1D, CSNK2A2, MAN1A2, CCSER1, HNRNPU, INO80, WAC, ATP11C, RAB22A, RNASEK, LTBP3, GNGT1,
PACS2, AHCYL2, TRPM7, PHF21A, RGS17, MPP7, SNX4, ATP6V1C1, FNBP1L, LGALS12, SF3B1, TIMELESS, ORAI2, RNASE12, ZNRF1, TAOK3, PRMT2, PRKCI, DAAM1, BBX, HEATR1, GTSE1, TRPS1, CHD8, RIN2,
HERC2, NRCAM, ANKS1B, PCNT, LRPPRC, NMD3, EEA1, OXR1, PRKAR2A, APOD, KYNU, LNX1, CCDC170, HECW2, CST3, PDS5A, PHGDH, EPHA6, KDM2A, SAMTOR, R3HDM1, CCND1, FOXP1, FLNA, ELP2,
SEC11A, METTL8, RREB1, OGDH, MYOF, ANAPC16, RBM4, ESCO1, TLN1, LARP1, EXOC6B, SPIDR, DYNC1LI2, TMX1, REXO2, KRT19, GPATCH8, COA1, CAMK1D, BMPR1A, NFIB, TMED8, KCMF1, SMARCC2, RAB25,
GIGYF2, TRRAP, WWP1, MIPOL1, MFSD12, LMTK2, LRBA, TKT, ZC3HAV1, KPNB1, PRRC2A, EXOC2, GOLGA4, POLA2, MAP3K2, KLHDC10, GSPT1, PDS5B, PKP4, CEP350, EPB41L5, LUC7L3, CENATAC, PNISR, ADCY1,
MBTPS1, GAB2, RABL6, PDCD4, CEP170, SRRM2, KIAA1958, KDM2B, CLSPN, H2BC5, CCDC148, RALGAPA2, ARMH3, CD164, FANCM, AKAP9, SPC24, KSR2, ZNF675, SMURF1, PIP4K2A, SLX4IP, TRIM24, PPP4R3A, RXRA,
NEDD4L, ARID4A, IL4R, STOX2, CASP8AP2, RNGTT, LGR4, SPOP, ZNF512B, BBLN, FAF1, FAM217B, LOXL2, DNAJB1, CYRIB, HS6ST3, JUN, EPB41L4B, ZNF652, MYO1E, CTNND2, TUT7, DIP2A, CAMKMT, RPS27A,
PABPC1, KMT2A, NCOR1, KIF20B, NACC1, RMND1, DDX3X, COPB2, ISG15, GSK3B, TMSB10, ZHX2, PTPRA, SCAF11, PSMD2, NCKAP5, RPS8, TAPBP, DHRS7B, DDHD1, KMT2C, ANKRD17
